TUBB3
Homo sapiens, CM4AI KOLF21J CRISPRi Gene Perturbation Atlas, Harmonizome

Up-regulated genes (236):
MAG, NANOS2, GCM2, OCRL, SPTB, SELL, PGPEP1, PEG10, DNASE1L3, DYM, C17orf100, SMYD1, AMER2, BCO1, FAHD2A, DYNLRB2, FAIM2, MISO1, DELE1, NOG, SSX3, KLK11, PLEKHG7, MAP2K4, FGF8,
PARP3, SLC36A2, NKPD1, NEUROD2, P2RY14, GDPD3, HAMP, UBE2U, ST6GALNAC1, MTMR12, ITGAM, TAF9, ANKS1A, CDC14B, FZD1, SLU7, CSAG3, BHLHA9, GJD2, IRAK1, ZNF492, CPB1, NXNL1, SIGLEC7, CARD18,
HLX, DNAI2, ATP2B3, ASDURF, KCNK15, DCDC2B, UCP3, LAMP2, CFAP157, KLK5, RPS18, IGFL2, HSD11B2, FCN1, SLC25A22, ERICH6B, ITPRIP, ITSN2, FRMPD1, WDR35, TFF2, SLC38A9, FOXA1, ASGR2, ADAMTS17,
SLFN12, SPDYE9, CCL5, SERPINA11, PTH, C1orf146, UQCC2, CIMAP1D, GCM1, ITPRID1, GNS, ADGRG3, SPMAP2L, CNOT2, SACK1H, TECRL, HIVEP1, GLYATL2, ALPG, CYP2W1, CIMIP2A, FMR1NB, XPNPEP2, SPATA31G1, PCDHGB3,
TUT4, NDP, TIA1, NXT2, SCN2A, ZNF438, NSF, MYH13, NOX3, KLHL41, ARSF, MGAT4D, ICAM2, OR5A2, ATP4B, C3orf22, GATA3, KRT222, PAX7, XIRP1, DMTF1, CLDN9, CKMT2, JCHAIN, BANF2,
FBXW11, TINAG, HRG, PLCD4, OLFML1, FAM167A, KCNH3, SLC28A2, SUGT1, HES2, OR10V1, UBR4, RAB6D, KASH5, KCNS2, RNF125, CASQ2, SPOCK2, STOML3, SIRPB1, RAB30, IL31RA, PPP2CB, PLCH1, TMPRSS6,
PANX3, PLEKHA3, GJB5, LIX1, BSND, ARMS2, ZMYND12, ZCCHC12, OR14J1, SMIM5, OAZ3, NME7, RGS8, NDUFB9, ASCL3, KCNN4, CRIP2, VSIR, FSHR, MSMP, SYT5, SEMA6A, PCP2, PPP1R16A, PCGF5,
CDH22, FPR2, TF, EFCAB3, NAA25, SURF4, LDHC, MLC1, OR56A4, PLIN1, LACTBL1, LBHD1, GCC2, TERB1, CXorf65, EMP1, S100B, OR56B2, LEAP2, SMIM41, ANGPTL5, SLC6A2, CDH5, GALNTL5, CBLN2,
TGS1, C19orf38, RNF224, NT5DC3, ACOT1, IL22RA1, CD274, ZNF695, ENPP6, RAB44, GOLGA1, MATK, C1QL2, TWF2, DPY19L2, GJB3, TMUB1, PRPF8, TBX1, ZNF385C, CARD9, INHBA, BCAS1, SCX, BCL11B,
PRDM16, CCL1, TST, CDK20, OR3A3, TYROBP, COX8C, DLX3, KYNU, GDF9, EPCIP
